Organism: Homo sapiens
Source: Harmonizome dataset Tahoe Therapeutics Tahoe 100M Perturbation Atlas
Set type: drug perturbation
Association: gene-drug perturbation associations by differential expression of gene following drug perturbation
Measurement: gene expression by RNA-seq

Increased expression (100):
SSBP2, ZNF292, NAMPT, ANK2, ERO1A, PDGFC, HSPA5, KMT2E, HDAC9, QKI, RBMS3, SAMD4A, RBM39, KDM3A, PDE4B, GARS1, RBPJ, PABPC1, CDC73, GNPDA1, INPP4B, KMT2C, CRIM1, MEF2A, CCNL1,
MDM2, BACH2, HSPA9, KDM6A, MTHFD1L, SEMA3A, PTBP2, ZFAND3, WSB1, PPP2R2A, EVI5, DENND4A, HOOK2, GOLGA4, HNRNPA1, CLIP1, ADAM9, FXR1, DAPK3, RUSC2, PRRC2C, MBNL2, EPS8, HSPA4L, B2M,
MSI2, EPB41, WAC, OGA, MAP3K2, CNOT6L, RTN4, NFIA, WDR43, SCD, SESN2, PPM1L, ELOVL5, GPHN, ZBTB10, SREK1, DYRK1A, FAM13A, ARID2, GSK3B, SREBF2, PUM2, PGK1, RAB6A, MED13L,
NUP58, ANKRD10, DDIT4, NCKAP1, TNFRSF10B, RSRC2, CITED2, ZCCHC8, USP3, TRA2A, RLF, SPPL3, PLCE1, PSAT1, MARCHF6, TMEM41B, YTHDC1, MAP1LC3B, EEF1A1, GPCPD1, TXNL1, CASC3, TFG, PDPK1, ADAM17

Decreased expression (100):
- VCL (vinculin)
- PKM (pyruvate kinase M1/2)
- NFAT5 (nuclear factor of activated T cells 5)
- AHNAK (AHNAK nucleoprotein)
- PTMA (prothymosin alpha)
- FLNB (filamin B)
- GAPDH (glyceraldehyde-3-phosphate dehydrogenase)
- BMP10 (bone morphogenetic protein 10)
- CCND1 (cyclin D1)
- ADAM10 (ADAM metallopeptidase domain 10)
- NPAS2 (neuronal PAS domain protein 2)
- GLI3 (GLI family zinc finger 3)
- PDE4D (phosphodiesterase 4D)
- MINDY2 (MINDY lysine 48 deubiquitinase 2)
- EGFR (epidermal growth factor receptor)
- NBEA (neurobeachin)
- ZMYND8 (zinc finger MYND-type containing 8)
- GLI2 (GLI family zinc finger 2)
- PYGB (glycogen phosphorylase B)
- MYO5C (myosin VC)
- ENOX1 (ecto-NOX disulfide-thiol exchanger 1)
- NCEH1 (neutral cholesterol ester hydrolase 1)
- EML4 (EMAP like 4)
- B3GALT1 (beta-1,3-galactosyltransferase 1)
- DUSP6 (dual specificity phosphatase 6)
- AGAP1 (ArfGAP with GTPase domain, ankyrin repeat and PH domain 1)
- LOC112694756 (uncharaterized LOC112694756)
- DUSP4 (dual specificity phosphatase 4)
- NFE2L2 (NFE2 like bZIP transcription factor 2)
- TBC1D22A (TBC1 domain family member 22A)
- DLG1 (discs large MAGUK scaffold protein 1)
- FOXP1 (forkhead box P1)
- SMNDC1 (survival motor neuron domain containing 1)
- RPS27A (ribosomal protein S27a)
- LOXL3 (lysyl oxidase like 3)
- SPATS2L (spermatogenesis associated serine rich 2 like)
- CYB5B (cytochrome b5 type B)
- PIWIL1 (piwi like RNA-mediated gene silencing 1)
- BMP2K (BMP2 inducible kinase)
- PRELID2 (PRELI domain containing 2)
- GSE1 (Gse1 coiled-coil protein)
- EZR (ezrin)
- ZNF608 (zinc finger protein 608)
- UBC (ubiquitin C)
- SPRY4 (sprouty RTK signaling antagonist 4)
- TAS2R14 (taste 2 receptor member 14)
- IFI16 (interferon gamma inducible protein 16)
- ALDH1A2 (aldehyde dehydrogenase 1 family member A2)
- TTC28 (tetratricopeptide repeat domain 28)
- MICAL2 (microtubule associated monooxygenase, calponin and LIM domain containing 2)
- GBE1 (1,4-alpha-glucan branching enzyme 1)
- S100A6 (S100 calcium binding protein A6)
- PRG2 (proteoglycan 2, pro eosinophil major basic protein)
- TSC22D1 (TSC22 domain family member 1)
- EIF4G3 (eukaryotic translation initiation factor 4 gamma 3)
- PHLDA1 (pleckstrin homology like domain family A member 1)
- RRBP1 (ribosome binding protein 1)
- CACNB4 (calcium voltage-gated channel auxiliary subunit beta 4)
- PTPRG (protein tyrosine phosphatase receptor type G)
- ACTG1 (actin gamma 1)
- ARL4C (ARF like GTPase 4C)
- CPED1 (cadherin like and PC-esterase domain containing 1)
- UNC13A (unc-13 homolog A)
- ECT2 (epithelial cell transforming 2)
- GCNT1 (glucosaminyl (N-acetyl) transferase 1)
- TM4SF1 (transmembrane 4 L six family member 1)
- MYO5A (myosin VA)
- SPRY1 (sprouty RTK signaling antagonist 1)
- DPYD (dihydropyrimidine dehydrogenase)
- SDK1 (sidekick cell adhesion molecule 1)
- SERPINB1 (serpin family B member 1)
- RFC3 (replication factor C subunit 3)
- NAV2 (neuron navigator 2)
- ALDH3A2 (aldehyde dehydrogenase 3 family member A2)
- POTEF (POTE ankyrin domain family member F)
- ASPH (aspartate beta-hydroxylase)
- BPTF (bromodomain PHD finger transcription factor)
- TEAD1 (TEA domain transcription factor 1)
- ATP9B (ATPase phospholipid transporting 9B)
- RPL4 (ribosomal protein L4)
- MAP3K14 (mitogen-activated protein kinase kinase kinase 14)
- GPATCH2L (G-patch domain containing 2 like)
- IRS1 (insulin receptor substrate 1)
- HJURP (Holliday junction recognition protein)
- PFN1 (profilin 1)
- TACC2 (transforming acidic coiled-coil containing protein 2)
- FER1L6 (fer-1 like family member 6)
- GOLGB1 (golgin B1)
- S100A10 (S100 calcium binding protein A10)
- PMM2 (phosphomannomutase 2)
- SHC1 (SHC adaptor protein 1)
- GALNT10 (polypeptide N-acetylgalactosaminyltransferase 10)
- ETV5 (ETS variant transcription factor 5)
- INTS6 (integrator complex subunit 6)
- PDE7B (phosphodiesterase 7B)
- SOX6 (SRY-box transcription factor 6)
- SEPTIN9 (septin 9)
- DOCK1 (dedicator of cytokinesis 1)
- ZBTB38 (zinc finger and BTB domain containing 38)
- TMSB10 (thymosin beta 10)

Set: Trametinib (DMSO_SNU-1
Trametinib (DMSO perturbation in SNU-1 cell line (Tahoe Therapeutics)
